Set: Bivalent H3K27me3 And H3K4me3-enriched Genes Up-Regulated In 3 Mon PRC2 Deficient Mice PMID27526204
Species: Homo sapiens
Database: Enrichr library HDSigDB Human 2021
Study: PMID:27526204
Set type: gene signatures collected for Huntington's disease research
Resource: https://www.hdinhd.org/

Genes (27):
- DMRT3 (doublesex and mab-3 related transcription factor 3)
- IRX2 (iroquois homeobox 2)
- CDC50B (cell division cycle 50 P4-ATPase accessory subunit B)
- IRX3 (iroquois homeobox 3)
- NKX6-1 (NK6 homeobox 1)
- TBX2 (T-box transcription factor 2)
- VGLL2 (vestigial like family member 2)
- FOXD1 (forkhead box D1)
- POU4F2 (POU class 4 homeobox 2)
- EOMES (eomesodermin)
- CDKN2A (cyclin dependent kinase inhibitor 2A)
- ONECUT2 (one cut homeobox 2)
- SFMBT2 (Scm like with four mbt domains 2)
- TWIST1 (twist family bHLH transcription factor 1)
- SHOX2 (SHOX homeobox 2)
- BNC2 (basonuclin zinc finger protein 2)
- WT1 (WT1 transcription factor)
- SKOR1 (SKI family transcriptional corepressor 1)
- POU4F1 (POU class 4 homeobox 1)
- TAL1 (TAL bHLH transcription factor 1, erythroid differentiation factor)
- HOXC10 (homeobox C10)
- SIX6 (SIX homeobox 6)
- PITX2 (paired like homeodomain 2)
- IRX5 (iroquois homeobox 5)
- BARX1 (BARX homeobox 1)
- CCND1 (cyclin D1)
- DSP (desmoplakin)
